Organism: Homo sapiens
Source: Enrichr library LINCS L1000 Chem Pert
Set type: genes differentially expressed after treatment with a drug or compound
Resource: https://clue.io/

Up-regulated or higher (22):
- ALDOC (aldolase, fructose-bisphosphate C)
- CD59 (CD59 molecule (CD59 blood group))
- CRISP3 (cysteine rich secretory protein 3)
- CYB5A (cytochrome b5 type A)
- ENO2 (enolase 2)
- FOLH1 (folate hydrolase 1)
- FOLR1 (folate receptor alpha)
- GRIA2 (glutamate ionotropic receptor AMPA type subunit 2)
- HLA-DRA (major histocompatibility complex, class II, DR alpha)
- KRT18 (keratin 18)
- MAP3K5 (mitogen-activated protein kinase kinase kinase 5)
- MAP7 (microtubule associated protein 7)
- NKX3-1 (NK3 homeobox 1)
- NTS (neurotensin)
- PHLDA2 (pleckstrin homology like domain family A member 2)
- RHOBTB3 (Rho related BTB domain containing 3)
- SLC67A1 (solute carrier family 67 member 1)
- SLC6A8 (solute carrier family 6 member 8)
- SOX9 (SRY-box transcription factor 9)
- STC1 (stanniocalcin 1)
- TM9SF3 (transmembrane 9 superfamily member 3)
- TRIM2 (tripartite motif containing 2)

Down-regulated or lower (36):
BIRC5, CA12, CCNA2, CD24, CD36, CDC20, CDK1, CDKN1B, COL3A1, CXCL12, DCN, DEFB1, ENPP2, FABP5, FGFBP1, FLRT3, GPX3, JCHAIN, KCTD12, KRT14, NFIB, NSG1, PEG3, PLA2G2A, PLBD1,
PLK1, PPIF, SERHL2, SERPINB2, SFRP1, SRPX, TIMP3, TOP2A, UBE2C, VCAN, WASHC4

Gene set: LJP007 HEPG2 24H-BS-181-10
